Gene set: JAK3i (CP-690550) iPSC-WA 2uM-24hrs GSE57896
Species: Homo sapiens
Database: Enrichr library RNA-Seq Disease Gene and Drug Signatures from GEO
Study: GSE57896
Set type: genes differentially expressed between conditions of a GEO RNA-seq study
Resource: http://www.ncbi.nlm.nih.gov/geo/

Up-regulated or higher (496):
ABHD15, ABHD2, ABI3BP, ABLIM3, AC010970, ACACA, ACACB, ACAD11, ACADM, ACAT2, ACER3, ACO2, ACSS2, ACY1, ADAMTS12, ADAMTS15, ADD3, ADGRL4, ADIPOQ, ADIPOR2, ADORA1, AFAP1L1, AGAP3, AHCYL1, AK5,
AKAP1, AKAP12, ALDH1B1, ALDH1L1, AMOTL1, ANGPT1, ANGPT4, ANGPTL7, ANK3, ANKRD1, ANXA5, APCDD1, APOO, AQP7, ARHGAP20, ARHGAP21, ARHGAP24, ARHGAP29, ARHGDIB, ARHGEF16, ARRB1, ASAP2, ASPH, ASPN, ATOSA,
ATP1A2, ATP1B1, ATP8B1, ATP9A, AZGP1, B3GALT2, BCKDHB, BCL2L1, BDKRB2, BGN, BLCAP, BLVRB, C11orf87, C14orf180, CABLES1, CALCRL, CAP2, CAPN2, CARMIL1, CASQ2, CAV1, CAV2, CAVIN1, CAVIN2, CCN2,
CD36, CDH2, CDH6, CDK6, CDKN2C, CEBPA, CH17-472G23, CHD9, CHP1, CHST2, CIDEA, CILP, CLDN1, CLMN, CLMP, CMBL, COBLL1, COL12A1, COL3A1, COL4A5, COL5A3, COL6A3, COL8A1, COL8A2, COPRS,
COTL1, CPEB2, CPM, CREB3L1, CRELD1, CSRP1, CTDSPL, CXCL6, CXCL8, CYB5A, CYGB, CYP51A1, DCBLD2, DDAH1, DDIT4, DGAT2, DGKI, DHCR7, DHRS11, DHRS3, DIO2, DKK2, DKK3, DMD, DOK1,
DPT, DSEL, DUSP1, DUSP4, DUSP6, EBP, ECHDC1, EDNRA, EEPD1, EGFR, EGR1, EGR3, EHD1, EIF4E3, ELN, ELOVL5, ELOVL6, EMP1, ENC1, ENDOD1, EPB41L2, EPHA2, EPHA7, EPHX1, EPS8,
ERCC6, EREG, ERG28, ERGIC1, ETNK2, ETV1, ETV5, F2R, F3, FABP4, FABP5, FAM43A, FAM53B, FANCE, FAR2, FASN, FAT1, FBLN5, FBN1, FBN2, FERMT2, FHL1, FKBP10, FKBP5, FNBP1L,
FOXC2, FP325317, FRMD6, FSCN1, FURIN, G0S2, GAB2, GALNT10, GALNT5, GCLC, GCSH, GNAS, GNG11, GNG12, GNG2, GPAM, GPATCH11, GPD1, GPR146, GPT2, GSE1, HACD2, HACL1, HGF, HIC1,
HIPK2, HMGA1, HMGA2, HMGCR, HMGCS1, HPGD, HSD17B12, HSPA8, HSPB7, HSPG2, IDH1, IDI1, IGFBP2, IGFBP3, IGFBP5, IGFBP6, IGSF8, IL17RE, ILK, INHBA, INKA2, INO80B-WBP1, IRS2, ISOC1, ITGA11,
ITGA5, ITGA6, ITGA7, ITGA8, ITGB5, ITGBL1, ITPR1, ITPR2, JAG1, KCNIP2, KCNMA1, KCTD20, KDELR3, KIAA0040, KIAA0408, KIAA1755, KLB, KLF12, KLF15, KLF6, KLHDC8B, KLHL21, LAMB3, LDHD, LETM1,
LFNG, LGALS12, LGALS3, LIMA1, LIPE, LMO7, LMOD1, LOXL3, LPAR1, LPL, LRIG1, LRRC17, LRRN3, LSS, LTBP1, LTBP2, LUM, LVRN, MACF1, MAGED2, MAMLD1, MAOA, MAOB, MAP7D1, MARCKS,
MAT2A, MCTP1, MDH1, MESP1, MGLL, MICAL2, MKNK2, MRAS, MRC2, MRO, MSMO1, MT-ATP8, MT-ND2, MT-ND4, MT-ND6, MTND2P28, MTOR, MTRNR2L1, MTRNR2L11, MTRNR2L12, MTRNR2L4, MTRNR2L6, MTRNR2L8, MVD, MYO10,
MYO1B, NAV1, NBL1, NCOA3, NDRG2, NEXN, NFE2L1, NHERF2, NID1, NINJ1, NR1H3, NR2F1, NREP, NSDHL, NTM, NTN4, NTRK3, NXPH4, OGFRL1, OLFM2, OLFML2A, OPTN, OXR1, OXTR, P2RY12,
PAG1, PAMR1, PANK1, PBX1, PC, PCBD1, PCYOX1, PDE3B, PDE4DIP, PDGFRA, PDHA1, PDLIM2, PDLIM5, PEBP1, PECR, PEG10, PEX19, PFKFB3, PFKP, PHLDA1, PHLDB1, PIK3R3, PISD, PLAT, PLEKHA6,
PLEKHG3, PLEKHH1, PLIN1, PLK2, POSTN, PPIF, PPM1L, PPP1R1B, PPP2R5A, PPTC7, PRKAR2B, PRRT4, PRSS12, PRSS23, PRXL2A, PTEN, PTGER4, PTPRM, PTX3, PYCR1, PYGB, PYGL, RAB3B, RAI14, RASSF8,
RBP4, RCL1, RDH5, REEP3, RETSAT, RGCC, RGPD5, RGS4, RND3, RNF125, RNF150, RNF24, RP11-644F5, RPS6KA2, RRAS, RUSC2, S100A16, S1PR3, SASH1, SAT1, SCD, SCG2, SCUBE3, SDC1, SDC2,
SEMA6D, SERPINE1, SERPINE2, SERTAD4, SGK2, SGPL1, SH2B3, SHANK3, SHISA4, SIPA1L1, SLC16A12, SLC16A7, SLC17A5, SLC20A1, SLC25A1, SLC29A1, SLC29A4, SLC2A1, SLC2A12, SLC2A4, SLC4A2, SLC4A4, SLC5A3, SLC7A2, SMAD3,
SMIM3, SMS, SNTA1, SOX13, SPARC, SPATS2L, SPON2, SPRED1, SPRED2, SPRY4, SPTBN1, SQLE, SRGN, SRPX2, STARD7, STBD1, STC2, STK39, SULT1B1, SULT1E1, SYNM, TEAD1, TENT5A, TFPI, TFPI2,
TGFB2, TGFBI, THRSP, THSD4, TIMP1, TIMP3, TIMP4, TM4SF1, TM7SF2, TMEM119, TMEM164, TMEM97, TMSB4X, TOB2, TOMM70, TOR3A, TPM1, TRARG1, TRIM16L, TRIOBP, TSC22D1, TSC22D3, TSKU, TSPAN13, TSPAN6,
TUBA1B, TWIST1, UACA, UBR3, UCP1, UCP2, UGP2, VCAN, VKORC1L1, VLDLR, WASF3, WNT5A, YBX2, YPEL2, YWHAG, YWHAZ, ZBED3, ZEB1, ZFAT, ZMYND8, ZNF706

Down-regulated or lower (496):
ABCA1, ABCG1, ABHD4, AC013461, ACADVL, ACO1, ACSL1, ACTB, ACTG1, ACTN1, ACTN4, ACTR2, ADAM9, ADAMTSL4, ADAR, ADCY3, ADH1B, ADH5, AHNAK, AK4, AKR1C1, AKR1C3, ALDH9A1, ALDOA, AMOTL2,
ANXA1, ANXA11, ANXA2, ANXA6, AOC3, AOX1, AP2A1, AP2M1, APLP2, APMAP, APOE, APOL6, APP, AQP3, ARHGEF17, ARL6IP5, ASS1, ATL3, ATN1, ATP1A1, ATP1B3, ATP5F1A, ATP5F1B, B2M, B4GALT1,
B4GALT5, BCL6, BMP1, BNIP3L, BTG1, C1orf198, C1QTNF1, C1R, C1S, C3, C4A, C4B, C6, C7, CADM3, CALCOCO1, CALD1, CALR, CAPRIN1, CARHSP1, CARS1, CAST, CAT, CCDC69, CCDC80,
CCNG1, CD151, CD248, CD44, CD46, CD63, CD82, CDC42EP4, CDC50A, CDH11, CDKN1A, CDO1, CEMIP2, CERS2, CFL1, CHD4, CHI3L2, CIC, CIDEC, CLEC3B, CLIC1, CLTC, CLU, CNN2, CNN3,
CNOT12, CNP, COL11A1, COL1A1, COL1A2, COL27A1, COL4A2, COL5A1, COL6A1, COQ8A, CRTAP, CS, CSDE1, CSF1, CSPG4, CST3, CTDSP2, CTNNB1, CTSB, CTSD, CTTN, CXCL12, CYB561A3, CYB5R3, CYBRD1,
CYP1B1, DAB2, DBI, DDB1, DDR1, DDR2, DDX17, DDX39B, DDX3X, DDX5, DEPP1, DHCR24, DLAT, DLG5, DPYSL2, DPYSL3, DSTN, EEF1A1, EEF1G, EEF2, EFEMP1, EHD2, EIF4A1, EIF4A2, EIF4B,
EIF4G2, EMILIN1, ENG, ENO1, ENPP2, EPAS1, EWSR1, EXTL3, FABP3, FADS1, FADS2, FADS3, FAM20C, FBLIM1, FBLN1, FBLN2, FDPS, FIBIN, FLNA, FLNB, FLOT2, FMO2, FNDC4, FOSL2, FSTL1,
FTH1, FZD4, G6PD, GALNT1, GALNT2, GANAB, GAPDH, GASK1B, GBP2, GLG1, GLRX, GLUL, GNS, GPC1, GPI, GPX3, GTF2I, H3-3A, H3-3B, H6PD, HADHA, HADHB, HEG1, HIF1A, HIPK3,
HK2, HLA-A, HLA-B, HLA-C, HLA-E, HNRNPA1, HNRNPA2B1, HNRNPC, HNRNPK, HNRNPU, HP, HSD17B4, HSP90AA1, HSP90AB1, HSPA1B, HTRA3, IDH2, IFI16, IFITM3, IGF2, IGFBP4, IL13RA1, IL1R1, IL6ST, INSIG1,
ITGAV, ITIH5, ITM2B, ITPK1, KCNK3, KCTD12, KIRREL1, LAIR1, LAMA4, LAMA5, LAMB1, LAMC1, LAPTM4A, LBP, LDHA, LDHB, LDLR, LEPROT, LGALS3BP, LMNA, LOX, LPCAT3, LPIN1, LRP1, LRP10,
MAN1C1, MAP1A, MAP4, MAPKAPK2, MCAM, MCL1, MEST, MFAP4, MGST1, MME, MMP14, MMP2, MORF4L1, MT-CO1, MT-CO2, MT-CO3, MT-CYB, MT-ND1, MT-ND5, MVP, MYCBP2, MYH9, MYL6, MYL9, MYO18A,
NABP1, NACA, NAMPT, NCOA4, NEK6, NFE2L2, NFIC, NLRC5, NNMT, NOTCH2, NR2F2, NRCAM, NRDC, NUCLEOLIN, NUMA1, NUPR1, OAZ1, OGT, OSBPL11, OSMR, PABPC1, PALLD, PAM, PCBP2, PCDHGB6,
PCOLCE, PCOLCE2, PDXK, PGD, PGK1, PGRMC1, PHLDB2, PIEZO1, PIK3R1, PKM, PLAGL1, PLAU, PLCD3, PLEC, PLIN2, PLIN3, PLIN4, PLOD2, PLTP, PLXNB2, PLXND1, PNPLA2, POLR2A, POR, PPIA,
PPP1R1A, PPP2R1A, PPP2R1B, PRDX1, PRDX2, PRKAR1A, PRRC2B, PRUNE2, PSAP, PTGDS, PTGFRN, PTPRF, PTPRG, PTPRS, PTTG1IP, PXDN, RACK1, RCN1, RHOA, RHOB, RHOBTB3, RNF213, RPL10, RPL10A, RPL13,
RPL13A, RPL14, RPL15, RPL17, RPL19, RPL21, RPL22, RPL23, RPL26, RPL27, RPL28, RPL29, RPL3, RPL30, RPL31, RPL32, RPL37, RPL4, RPL41, RPL5, RPL6, RPL7, RPL7A, RPL8, RPL9P8,
RPLP0, RPLP1, RPLP2, RPS11, RPS12, RPS14, RPS15A, RPS18, RPS19, RPS2, RPS20, RPS23, RPS24, RPS27, RPS27A, RPS3, RPS3A, RPS4X, RPS6, RPS7, RPS8, RPSA, RRBP1, RRM2B, RTN4,
RTN4RL1, S100A4, S100A6, SBNO2, SDC4, SDCBP, SEC61A1, SELENON, SERPINA3, SERPINF1, SERPING1, SERPINH1, SFPQ, SH3BP2, SH3GLB1, SH3PXD2A, SHC1, SHISA5, SHMT1, SKP1, SLC1A5, SLC25A3, SLC25A6, SLC2A5, SLC38A2,
SLC7A6, SNRNP70, SNTB1, SOCS3, SOD1, SOD2, SORBS1, SOS1, SPOCK1, SREBF1, SRRM2, ST6GALNAC6, STAT1, STAT2, STAT3, STAT6, STEAP3, STOM, SVEP1, SYNE3, TAGLN2, TBC1D16, TENM3, TGFBR2, THBS1,
THBS2, TIMP2, TJP2, TKT, TLN1, TMBIM1, TMBIM6, TMED5, TMEM135, TMEM214, TNFRSF1A, TNPO1, TNS2, TNS3, TP53I11, TPT1, TRAM1, TRIM22, TSPAN3, TTYH3, TUBB, TUBB3, TUBB6, TXLNA, TXNIP,
UBA1, UBB, UBC, UBE2H, UHMK1, USP22, USP9X, VCL, VCP, VGLL3, VIM, VMP1, WLS, YBX3, YWHAE, ZCCHC24, ZFAND5, ZFP36L1, ZMIZ1, ZNF664, ZYX
